Organism: Homo sapiens
Source: Enrichr library Gene Perturbations from GEO
Set type: genes differentially expressed after knockdown, knockout, mutation or overexpression of the named gene
Resource: http://www.ncbi.nlm.nih.gov/geo/

Up-regulated or higher (236):
ABCC4, ACP1, ACTA1, ADGRD2, AGPAT5, AKR1B10, ANKRD10, ANKRD11, ANP32A, AOC2, ARG2, ASNS, ASXL2, BARX1, BCCIP, BEST1, BIN3-IT1, BRD7P3, BUD23, C1S, CAD, CALB2, CAPRIN2, CBLC, CBR1,
CBR3, CCDC47, CCK, CCNB1IP1, CCNL2, CDH15, CEP76, CERS6, CES1P1, CLCN3, CLCN5, CLIC4, COG5, COX20, CRYBA2, CSNK1G1, CSTA, CTF1, CTH, CTNNAL1, CTSE, CYP4B1, DDX1, DEFB4A, DNAJC10,
DNAJC3, E2F6, ECM2, EIF2B4, EIF2S3, EIF4B, ELAVL3, ENOSF1, ENTPD2, EPRS1, ERCC3, ESF1, EVX1, EXOC2, EXOSC8, F5, FABP2, FAH, FAM168B, FAM216A, FOXD4, FUT8, GCM1, GJA8, GNL3,
GOT1, GP1BB, GPX2, GRAP2, GSTM1, GSTM2, GSTM4, GTF3C2, HAX1, HLX, HMGA1, HSPA1A, HSPA9, IDI2-AS1, IFNAR2, IGF2-AS, IGFALS, IGLJ3, IMPA2, INHBE, IQCC, IQGAP2, KANK3, LCK, LDAF1,
LEPR, LGALS2, LMAN1, LOC100509558, LOC254896, LOC642131, LSM14B, LTB4R2, MIA, MIR22HG, MIS12, MLXIPL, MMP1, MSC, MSI1, MT1E, MTFR1, MTHFD2, MYH4, MYH6, NAA15, NAB1, NARS1, NARS2, NBR2,
NOLC1, NOP53, NOTCH1, NPM3, NRBP1, NSG2, NSMF, NTM, NUCKS1, ODC1, OTUD3, P4HA1, PABPC4, PIK3R1, PIWIL1, PLA2G12A, PLGRKT, PNPLA3, POMT1, PP14571, PPAT, PRKAB2, PRKRA, PRR4, PSD,
PSPH, PTAFR, PTBP3, PTGS2, PTPN11, PUM2, RAB6A, RABEPK, RAG1, RNASEH1, ROBO3, RPS4XP6, RSL24D1, S100A14, SCD5, SCML1, SDC1, SDF2L1, SEH1L, SETD1A, SETP4, SH3BGR, SH3YL1, SHMT2, SIX5,
SLC16A4, SLC25A23, SLC39A4, SLC5A6, SLC7A10, SLC7A11, SMAD5, SMPX, SNHG32, SNORA21, SNPH, SPRR2B, SPRYD7, SSB, SSR3, STEAP1, STK39, STK4, STXBP1, SUPT3H, TAF1D, TCF15, TFRC, TGFBR2, THOC1,
TIMM50, TM6SF2, TMEM267, TMEM41B, TNFRSF10D, TNFSF13, TOMM22, TONSL, TPPP, TPST2, TRPV6, TSN, TSPAN12, TTC27, TUBB7P, TVP23B, TXNRD1, UAP1, UBE2G2, USO1, USP14, VGF, VGLL1, VSNL1, VSX1,
WNT10B, WNT5B, XK, XPOT, YBX1P2, YOD1, ZFAND1, ZMAT3, ZNF165, ZRSR2P1, ZSCAN5A

Down-regulated or lower (364):
TNS3, KRT6B, C6orf15, SHFL, ZNF580, TIMP2, RAD54L, MFSD6, NALF1, PGLYRP4, ITPKB, P3H4, FA2H, PSMB9, IL15, ELP6, RAB11A, CEACAM5, ISG15, KRT6A, HLA-C, IRF9, RSAD2, CPOX, RASGRP1,
PYCR3, APLP1, PSG7, MATN2, DHRS1, PHKG1, HLA-B, PRSS23, ERAP2, RIGI, OASL, MOB3B, SELENBP1, GLS2, TSPYL4, CEMIP, CADM1, CXCL11, HSPA2, SDC3, CYP3A5, OAS1, PRRG1, IFITM3, APOBEC3G,
DMRT1, MAP7D1, SPRR1A, TFF1, IFIT2, VIPR1, SAMHD1, IFIT3, FXYD3, GBP1, MUC13, ULBP2, FANCC, LGALS3BP, REPS2, TCTA, TBC1D9, AP5S1, GRAMD2B, ST3GAL5, IFITM1, ISG20, CTSB, CEACAM6, DPYSL3,
SH3TC1, AMIGO2, HCP5, TMEM62, RRAS, NOTCH3, WBP1L, MAN1A1, YWHAH-AS1, RPL36AL, SYNPO, HMGN5, CKB, NCF2, SP140L, PARP12, RGL1, LBH, H1-2, CCL3, SP100, LZTS3, IFI6, PSG3, ELSPBP1,
APOL6, TSPAN1, TMEM135, KATNBL1, CORO2A, PELI1, RIPOR1, HEG1, COL17A1, AOC1, AHNAK2, NPHS2, CST4, ZBTB44, PXMP4, WT1-AS, REC8, PYCARD, TENT5A, LGALS9, SLC2A14, CRIM1, USP18, SP110, CD151,
ANXA8, PLP1, PTPRU, HOXC6, NET1, RENBP, IFIT5, IFI27, BCO1, CLN3, SLC2A9, IFI35, PTPRM, COL4A5, PAMR1, SYNE3, HLA-E, IL11RA, MYO15B, GALNT6, ARHGEF40, OAS3, WDR47, PLXNA2, AKR1C3,
ANAPC15, CACNA1A, RTL8C, MUC1, TMEM131L, NEU1, MAGEA6, KRCC1, VPS4B, CCL4, PTPRE, SAMD9, YBX2, PLAT, OLR1, PMAIP1, COBL, OAS2, FHIP2B, MYOZ3, MX2, RTN2, LPCAT1, SFT2D2, MFGE8,
PLA2G4C, LRRC32, OLFML3, SDCBP, VEGFB, TRIM22, GPRC5A, CRIP2, SYTL2, VAMP8, SPRR3, CST7, GPX3, ANXA1, NR3C1, C1orf56, PLXNA3, CKMT1A, STOML1, DUSP4, SECTM1, CXCL5, GCNT1, NT5E, IFT70A,
MFN1, BMI1, PSG1, PLAAT4, GUCA2A, SIRT6, XAF1, DHCR24, PTK6, HSPB8, IFI44, MSMB, TNFRSF11A, TUBA1A, USH1C, CA11, EOGT, ACP2, PPP1R13L, RHOD, SPRR1B, RELB, SLC20A2, SNRNP27, IGFBP6,
MCM9, TRIM29, MICAL3, STARD5, HLA-F, PPCDC, LAMB3, PSMA2, BICDL1, STAT1, H3C6, SELL, DSE, ACAT2, FKBP1B, KIF13B, KLK10, LTBP1, RPS6KC1, CHI3L1, TRIOBP, SYNGR3, ZFTA, ORAI3, MAGED1,
FSTL3, PLA2G2A, SH3BGRL, APOL1, PERP, UBD, PBXIP1, TMEM268, ECHDC2, STK17B, S100A4, SERPIND1, CYB5R1, CD24, PRAF2, SAXO6, CITED2, PSG4, GBA1LP, ACOX3, BTN3A3, OVGP1, FKBP11, CDA, PSG11,
TAP1, CDHR5, BTN3A1, ENTREP1, IFIT1, SLC5A5, IFIH1, CCL5, PSG6, CLN5, CREB5, THNSL1, UBE2L6, MAP1B, MAB21L4, PRRG2, HLA-J, KAT2B, TGFBI, BTN3A2, TSPO2, PSG2, SLC2A3, FBXO2, BST2,
CD83, ATF3, MAP3K1, DYSF, PODXL, TMEM140, ARNT2, CEP112, RIMS3, TM9SF1, FSCN1, SH2B3, A1CF, TLR3, PLAUR, IFI44L, GRAMD1B, SAMD4A, CXCL10, FES, RAB26, FPGT, HLA-G, EGLN3, PLSCR1,
BBS1, HDAC11, IFI16, CENPQ, GAS6, ME1, PMCH, HECA, B2M, SELENOP, CCN1, RAD51D, EMP3, MITF, TRANK1, PSG5, MYD88, RETREG1, KCNJ2, NECTIN3, THBS1, TDRD7, SERPINE1, KRT23, DDX60,
FILIP1L, TNIP1, CSAG3, IFITM2, HSD17B2, CLIC3, HLA-DMA, RAB11FIP1, TNFAIP8, NES, TRIM21, PCYT2, PSG9, TBC1D10B

Set: NET1 KD human GSE26309 sample 463
Study: GSE26309
